Organism: Homo sapiens
Source: Harmonizome dataset LINCS L1000 CMAP Signatures of Differentially Expressed Genes for Small Molecules
Set type: small molecule perturbation
Association: gene-small molecule associations by differential expression of gene following small molecule perturbation
Measurement: gene expression by L1000 assay

Increased expression (97):
- 1060P11.3
- AMIGO2 (adhesion molecule with Ig like domain 2)
- ANXA2 (annexin A2)
- APBB2 (amyloid beta precursor protein binding family B member 2)
- ARID1A (AT-rich interaction domain 1A)
- ARMCX1 (armadillo repeat containing X-linked 1)
- ATP10D (ATPase phospholipid transporting 10D (putative))
- AZGP1 (alpha-2-glycoprotein 1, zinc-binding)
- BCAM (basal cell adhesion molecule (Lutheran blood group))
- BEX4 (brain expressed X-linked 4)
- BUB1B (BUB1 mitotic checkpoint serine/threonine kinase B)
- CD24 (CD24 molecule)
- CD36 (CD36 molecule (CD36 blood group))
- CD74 (CD74 molecule)
- CDC42EP3 (CDC42 effector protein 3)
- CDK14 (cyclin dependent kinase 14)
- CDK4 (cyclin dependent kinase 4)
- CITED2 (Cbp/p300 interacting transactivator with ED-rich tail 2)
- CLEC2B (C-type lectin domain family 2 member B)
- COG7 (component of oligomeric golgi complex 7)
- CORO1A (coronin 1A)
- COXFA4L2 (cytochrome c oxidase hypoxia associated subunit FA4L2)
- CPE (carboxypeptidase E)
- CRABP2 (cellular retinoic acid binding protein 2)
- CRYBG1 (crystallin beta-gamma domain containing 1)
- CSTA (cystatin A)
- CXCR4 (C-X-C motif chemokine receptor 4)
- DENND1B (DENN domain containing 1B)
- DFFA (DNA fragmentation factor subunit alpha)
- ESM1 (endothelial cell specific molecule 1)
- EXT1 (exostosin glycosyltransferase 1)
- FASN (fatty acid synthase)
- FCHO1 (FCH and mu domain containing endocytic adaptor 1)
- FHOD3 (formin homology 2 domain containing 3)
- FOS (Fos proto-oncogene, AP-1 transcription factor subunit)
- FUT1 (fucosyltransferase 1 (H blood group))
- GJA1 (gap junction protein alpha 1)
- GOLGA4 (golgin A4)
- GRB7 (growth factor receptor bound protein 7)
- GUSBP3 (GUSB pseudogene 3)
- H1-2 (H1.2 linker histone, cluster member)
- H2AZ2 (H2A.Z variant histone 2)
- HLA-DQA1 (major histocompatibility complex, class II, DQ alpha 1)
- IFNAR1 (interferon alpha and beta receptor subunit 1)
- IRAG2 (inositol 1,4,5-triphosphate receptor associated 2)
- ITGA4 (integrin subunit alpha 4)
- KCTD12 (potassium channel tetramerization domain containing 12)
- LOC100505650
- LPAR6 (lysophosphatidic acid receptor 6)
- MAN1A1 (mannosidase alpha class 1A member 1)
- MEST (mesoderm specific transcript)
- MMP7 (matrix metallopeptidase 7)
- MSMB (microseminoprotein beta)
- MTERF3 (mitochondrial transcription termination factor 3)
- NOX4 (NADPH oxidase 4)
- NPIPB3 (nuclear pore complex interacting protein family member B3)
- NVL (nuclear VCP like)
- OPN3 (opsin 3)
- PAFAH1B1 (platelet activating factor acetylhydrolase 1b regulatory subunit 1)
- PDLIM3 (PDZ and LIM domain 3)
- PEG10 (paternally expressed 10)
- PEG3 (paternally expressed 3)
- PIK3CA (phosphatidylinositol-4,5-bisphosphate 3-kinase catalytic subunit alpha)
- PKD2 (polycystin 2, transient receptor potential cation channel)
- PLA2G4A (phospholipase A2 group IVA)
- PLCB1 (phospholipase C beta 1)
- PMM2 (phosphomannomutase 2)
- PON3 (paraoxonase 3)
- PYCARD (PYD and CARD domain containing)
- QPCT (glutaminyl-peptide cyclotransferase)
- RAD21 (RAD21 cohesin complex component)
- RFNG (RFNG O-fucosylpeptide 3-beta-N-acetylglucosaminyltransferase)
- S100A8 (S100 calcium binding protein A8)
- SCGB1D2 (secretoglobin family 1D member 2)
- SCGB2A1 (secretoglobin family 2A member 1)
- SPRED2 (sprouty related EVH1 domain containing 2)
- SPRY4 (sprouty RTK signaling antagonist 4)
- SULF1 (sulfatase 1)
- TCF4 (transcription factor 4)
- TCTA (T cell leukemia translocation altered)
- TFEC (transcription factor EC)
- THBS2 (thrombospondin 2)
- TMSB15A (thymosin beta 15A)
- TNFSF10 (TNF superfamily member 10)
- TNNT1 (troponin T1, slow skeletal type)
- TSPAN31 (tetraspanin 31)
- TSPAN7 (tetraspanin 7)
- UBE2J1 (ubiquitin conjugating enzyme E2 J1)
- UBE2L6 (ubiquitin conjugating enzyme E2 L6)
- UCHL1 (ubiquitin C-terminal hydrolase L1)
- VEGFA (vascular endothelial growth factor A)
- VTCN1 (V-set domain containing T cell activation inhibitor 1)
- ZFP36L2 (ZFP36 like 2 zinc finger CCCH-type)
- ZNF264 (zinc finger protein 264)
- ZNF274 (zinc finger protein 274)
- ZNF395 (zinc finger protein 395)
- ZNF544 (zinc finger protein 544)

Decreased expression (55):
TGFBR2, NGRN, SUB1, ZCCHC24, PPP3CA, RPS4Y1, CCL18, MAB21L2, ERGIC2, CDA, PRKCZ, EPN2, FAM222B, TCN1, EGR3, CHL1, JPT1, SPRR3, CPS1, CEACAM6, CTSC, MT1F, GAD1, EIF1AY, ATP1B3,
COL9A3, NFIB, SET, TFPI, NPY, CALB1, TFF3, AGR2, F13A1, CCND2, DIRAS3, TNC, AMFR, TSPAN8, DAXX, RPS27L, GPM6A, PRSS2, RAMP1, CYBA, PCDH9, SORBS1, ITGB1BP1, S100A11, G0S2,
CTSB, F3, S100A2, BAG2, CNR1

Set: BRD-K12516989_Zaprinast_HCC515_24.0_h_10.0_um
